Set: rescinnamine-2130
Species: Homo sapiens
Database: Harmonizome dataset CMAP Signatures of Differentially Expressed Genes for Small Molecules
Set type: small molecule perturbation
Association: gene-small molecule associations by differential expression of gene following small molecule perturbation
Measurement: gene expression by microarray

Increased expression (100):
ACOT11, ADCK2, APAF1, BCL2L1, CAMK2B, CCL20, CCND1, CD86, CDC42BPA, CEACAM5, CEP170B, CLEC4A, CLGN, CNNM4, CREM, CRKL, CTC1, CXCL6, CXCL8, DBT, DNAJB5, EGR3, ELOVL6, EMP1, EN1,
ENTPD7, EVA1B, FAM13A, FCAR, FCMR, FEZ1, FOXG1, FTH1, FUS, GATA2, GK3, GLDC, GOSR2, GPR137, H3C10, IFIT5, IFT140, IFT54, IL1B, IL24, INPP4A, INPP5D, KRAS, KRIT1, KYNU,
L3MBTL1, LAMP1, MAP4, MAP6D1, MAP7, MCL1, MFAP3, MMP19, MVD, MYOF, NEAT1, NFYA, NNAT, NR4A2, NR4A3, NUPR1, OLR1, ORAI2, PALLD, PDE4A, PHC1, PHLDA1, PPARD, PPP1R15A, PRKAR2A,
PTPN11, PYHIN1, RAB40B, RECQL5, RIPOR1, RUNDC3A, RUNDC3B, RUNX1, SCD, SHB, SIPA1L1, SPPL2B, STAM2, TANC2, THBS1, TRIM25, UROD, VASH2, WBP4, WTAP, ZC3H13, ZC3H7B, ZER1, ZFHX4, ZFP37

Decreased expression (96):
ABHD14A ACP3 ADORA3 ADRB2 AMPD2 AP1G2 AXIN1 BAK1 C3 CAPN15 CAPN5 CD320 CDA CDK3 CEP295 CEP70 CHPF CHRNA10 CIDEB CLSPN CRIP1 CSGALNACT1 CXCR2 CYP17A1 DDN
DDX54 DEAF1 DGCR11 DNMBP DOK5 EDAR EFNA3 EXD3 FBRS FOXC1 FURIN FUT8 GABRA4 GABRB2 GDPD3 GEMIN8 GNG4 GRIP2 H1-6 HDAC5 IFT56 IGF2BP2 KANSL1L KHDRBS3 LRP3
LY6G6C LZTS3 MATK MICA MLC1 MOB3B MUL1 MYO1E NBEAL2 NCS1 NECAB3 NTSR1 OXTR PHKG2 PLA2G15 PODNL1 PRICKLE3 PRSS53 RAB3IL1 RANBP17 RETN RHOBTB2 RNF19A RNPEPL1 SCGB2A2
SCUBE3 SEMA4D SGTA SIGLEC15 SLC22A14 SNAI1 SOX12 TBXAS1 TEC THBS4 TIMM22 TMEM212 TNFRSF14 TRPV1 UBE2NL UNC119 VPS11 ZC3H3 ZNF232 ZNF606 ZNF749
